Organism: Homo sapiens
Source: BioGRID ORCS
Library: Avana (CRISPRn, knockout, Cas9)
Format: Pool, negative selection
Genes scored: 17670
Analysis: CERES
Hit criterion: Score.2 (FDR) < 0.05
Study: Meyers RM (2017), PMID 29083409

Hits (1917):
RAN, SS18L2, SNRPD1, PSMB3, AIRIM, BUB3, PSMD7, CCT3, SNRNP200, SARS1, POLR2J, POLR2L, EIF2S1, WDR82, PAFAH1B1, RPL23, RACK1, PSMA6, CHAF1B, EEF2, UTP4, MYC, PSMA1, RRM2, DDB1,
VPS25, SMU1, ZPR1, SNRPF, YRDC, RPL37, GINS2, LSM2, DPAGT1, CDC123, SF3A1, RPS20, FARSB, ESPL1, YARS1, KIF11, PSMD14, MASTL, DBR1, UTP15, RUVBL1, POLR1C, RPL12, CDK1, WEE1,
ANKLE2, KPNB1, PPWD1, POLR2I, ATP6V1B2, POLR2B, RPL7, DYNLRB1, NIP7, RFC3, DONSON, SNRPB, WDR43, SF3A2, ETF1, PHF5A, CCT4, RPL18, PSMB6, PSMD6, POLD3, SPC24, PSMB5, SFPQ, PSMA3,
TXNL4A, MAD2L2, RPS11, TBC1D3C, CDC45, RPL11, ATP6V1F, RPS13, TRMT112, CHEK1, FBL, CDK7, COPB2, PRPF8, LSM8, MAK16, PUF60, VCP, CDCA8, POLR3A, NCBP2, BIRC5, ATP6V0C, NARS1, NUDT21,
NEDD1, PCBP2, SF3B4, HNRNPH1, RRM1, PRELID1, XPO1, PPP2R1A, DTYMK, LUC7L3, RPL27, PDRG1, SNRPD2, SNU13, CIAO1, PSMA5, NELFB, SRSF2, PSMB4, TRNT1, POLR3H, FAU, AARS1, TIMM10, RSL24D1,
SF1, SEC13, SF3B3, POLR3B, CSNK2B, NCAPG, TUBB, PCNA, CPSF4, CNOT3, MED8, RPA1, PSMA2, BUB1B, CDC16, POLR1A, HNRNPK, PRPF19, DTL, PFDN2, DHX37, CLNS1A, SMC2, RNPC3, ALDOA,
PSMA4, RPL4, NOL10, BUD31, MTREX, ELP5, RPS29, RPL14, EIF3A, SYS1, ARL2, PRPF31, INTS11, RPL19, ERH, DDX55, RPS6, RFC2, TARS1, RPA2, SCAP, SF3B5, ELP6, SBDS, COPB1,
GUK1, UBR4, CHMP6, TRRAP, POLR3K, UBL5, SAE1, WDR18, ZNHIT2, SRBD1, EIF2B3, NEDD8, SNRPA1, RPL9, SUPT6H, PPP1R8, CLTC, RPLP2, RNGTT, NCAPD3, DNAJC17, KIF18A, CHMP2A, RPS9, RPL32,
SNRNP25, POLR2E, ZMAT2, EIF3G, GRB2, PWP2, RPP21, PRMT1, SBNO1, RPS25, LRR1, PPP1R12A, DDX49, WBP11, HEATR1, RBM22, RAD9A, SACM1L, RCC1, DUT, CDC7, KARS1, NOP2, SNAPC5, PELP1,
TAMM41, GINS1, DDX56, CDC23, ELOB, UBE2M, TSR1, COPS6, MCM2, TBC1D3H, ATP1A1, AK6, RBM14, POLR2A, EXOSC8, U2AF2, BRF2, CTCF, RPLP0, SNRPE, RRP12, RPL3, RUVBL2, PSMD4, CTPS1,
UBE2N, RPL18A, YJU2, ATP6V0B, OSGEP, COPA, COPG1, DDX41, MIS18A, NUP93, MCM5, PPA1, ATP6V1A, NOP56, RPAIN, PPP4C, SF3A3, POLR2D, USP5, SOD1, POLR2C, AURKB, SRP14, RPL17, POLE,
WDR12, SRSF3, SDE2, RPL5, PRPF6, XAB2, RPL8, DHDDS, RBM25, UBTF, PSMD3, CHCHD4, PRC1, TOP2A, PSMA7, GTF2A2, HYOU1, RPA3, NOC3L, THOC7, DHX15, SEC61A1, TRIAP1, LONP1, CHERP,
LYRM4, SLU7, EFTUD2, DDX54, HSPA9, RPS16, PDCD2, GPN2, RPS17, XRCC6, PLK1, ARCN1, ARMC7, RAE1, TARDBP, QARS1, H3C15, EIF1AD, TPR, GGPS1, GTPBP4, RSL1D1, EIF3B, CPSF3, TIMELESS,
CDC20, RPL24, CDC5L, RPP40, EIF3CL, RABGGTB, LSM7, CLP1, ATP6V1G1, POLE2, SUPT5H, BUD23, CENATAC, ALG11, GPN1, NACA, RACGAP1, LETM1, CRCP, HAUS5, COPS5, MMS22L, ACTL6A, SNRNP70, PSMC5,
ELP3, SRSF7, NUP43, BCL2L1, NUP205, RPS15A, POLR1B, CENPW, WDR7, MED11, NFS1, MED6, HINFP, RBM48, RPL31, ECD, RFC5, WDR77, INTS9, EIF5, MMS19, SAP18, CENPN, TONSL, PRPF38A,
EIF3I, PSMB2, DDX10, RRS1, DYNC1H1, RPL10A, GEMIN5, PRPF40A, MED30, GSPT1, MCM7, NUP85, PRMT5, ECT2, SSU72, TPI1, INTS3, CIAO3, SRP54, MTOR, AFG2B, ORC6, PSMG4, CAPZB, PMPCB,
NSF, ABCE1, EIF4A3, TCP1, CWC22, SSRP1, INTS4, UBA3, HAUS1, TINF2, SMG6, CDC27, KIF23, TUBGCP2, NAE1, TAF6, WDR75, RPS24, ELL, SNAPC1, PPAN, PRIM1, MCM4, ANAPC11, SF3B1,
SRSF10, WDR74, TBCB, IARS1, CCT2, CTDP1, TRAPPC4, TUT1, PELO, CSE1L, CENPK, DHX8, MTBP, WDHD1, PHB1, CHORDC1, TAF5, SNW1, RPS8, RPS19, FNTB, ILF2, SNRPC, TAF1C, RBBP6,
PKMYT1, LTO1, SMC3, KDM2A, ISCU, IMP4, RAD17, RPE, SF3B2, CARS1, CHD4, SNAP23, INTS6, POP5, ARIH1, ZBTB11, ILF3, RPS3, HDAC3, NOP16, CPSF1, PPP2CA, CHAF1A, ANAPC4, ATP2A2,
NLE1, BRIX1, GINS4, GTF2B, YARS2, GARS1, MVK, THAP1, DDX47, NIFK, PMPCA, RPS28, TPX2, DDX42, SNRPG, HSPE1, PCBP1, RPP14, PTPN23, MSTO1, OIP5, INCENP, CDC37, ISY1, SPC25,
PDCD11, DMAP1, U2AF1, PRPF38B, CNIH4, STN1, TTC27, RBM8A, URM1, PYROXD1, RBM17, SPOUT1, ALG14, RABGGTA, TEN1, NUP133, WDR5, DYNC1I2, IPO11, CDIPT, KRR1, URB1, ACTR8, METTL16, WDR55,
SPTSSA, TUBG1, METTL14, SLC39A7, YKT6, FOXD4, ZBTB35, PFDN6, EEF1A1, DNM2, NAA50, RPL27A, DPH3, EIF3E, LSM3, ALG1, TUBA1C, TOP3A, DCTN5, RPP30, GMPPB, URI1, POLR3F, SNRNP40, CTU2,
GAPDH, ZCRB1, PPP1R10, NPLOC4, TRAPPC3, TTC4, SRP72, WNK1, MTPAP, OR4F4, RPF2, CPSF2, SASS6, RPL38, RAB6A, CIAO2B, PAK1IP1, SRSF11, NCBP1, RTCB, POLD1, COPS8, IK, CFL1, VPS4B,
CHMP5, MED17, LSM6, TIMCC, RPS14, ACTR6, PHB2, DHPS, TXN, DHX33, KTI12, IMP3, VMA22, MED7, MED26, DCLRE1B, ERBB2, NAA15, EIF4A1, ALG2, SPRTN, CKAP5, DCTN6, CFAP20, DAD1,
ELP1, GPN3, CDC42, SYMPK, NCAPH2, ANKRD49, PIK3C3, SON, POLR2G, NUTF2, RPL26, MDN1, VPS18, EIF3D, RPN1, CDT1, BCLAF1, NVL, CFAP298, GTF3C6, TBCA, PKM, ZMAT5, EXOSC10, VMA12,
XRN1, AURKA, CCT8, MAD2L1, INTS1, SRRM1, TMA16, NHLRC2, NELFA, UTP20, USP36, TOMM22, SNRNP35, NMT1, NOC4L, TXNRD1, SHQ1, FEN1, EBNA1BP2, FCF1, PCF11, NOL9, MRPL21, POLR2H, ACTR2,
DNAJC11, SYF2, TNPO3, RIC1, BMS1, CHMP3, MCM6, COPS3, PAM16, NAPG, IPO9, CRKL, VARS1, NOP14, SAP30BP, RBBP5, UQCRH, VIRMA, NXF1, FOSL1, PPP6C, ST20-MTHFS, UBR5, NOB1, AFG3L2,
HNRNPM, NOP10, GRK2, MNAT1, COPS4, WDR3, RBMXL1, STRAP, CCNA2, CDK9, XPO5, RPAP1, CEPT1, MARCHF5, MBTPS1, NR2C2AP, DNAJC9, GPS1, UPF1, NUF2, RAD21, PSMD1, GEMIN6, PCID2, IARS2,
PLK4, UBE2I, RPL15, H2BC11, SMC4, BRD4, VPS51, CNOT1, RPS18, SNRNP27, CCND1, MCL1, NUS1, ZNF830, EXOSC5, NOP58, OSTC, VHL, MED1, CHMP4B, INTS5, CCT5, AFG2A, RPL13, EMC1,
CDC6, CCAR1, CMTR1, TANGO6, PGD, TOMM40, MOCS3, ACTR1A, BANF1, VRK1, HARS1, PI4KA, HNRNPU, SEC61G, CUL1, PGS1, MARS2, NRBP1, UBA2, RFT1, ATRIP, GNL2, POLR1H, HNRNPC, ATP6V1D,
CRNKL1, RBBP4, PRPF3, MFAP1, YJU2B, PRELID3B, ZW10, THG1L, POT1, METTL1, ESS2, RPS27A, CSTF1, PSMD13, C19orf25, RANGAP1, GFPT1, SF3B6, EIF2B4, SARS2, TICRR, RPS7, ALG8, TYMS, DDOST,
TRAPPC1, NDC80, TSEN54, TERF2, MIS18BP1, TRAPPC11, DHX29, RPS23, PSMD2, NPAT, SCFD1, ADAT2, NOL6, NHP2, SNAPC3, DNAAF10, SNF8, RRN3, SGO1, ROMO1, COPE, MARS1, GRPEL1, ANLN, SUPV3L1,
EMC3, TTI1, PPARGC1B, RPL36, TOPBP1, DDX51, CIAPIN1, NAA20, FAF2, HIRA, NRF1, RPAP2, SART3, FDXR, ZNF207, ADAR, ATR, PTPA, GNL3, TUBGCP4, RPS15, EXOSC4, VPS13D, EEF1G, WARS1,
MRPS21, DARS1, KCMF1, PMVK, SOD2, PDAP1, ANAPC2, SMARCB1, THOC3, RNASEH2C, COPZ1, TFRC, EXOSC6, IRF2, AQR, UFD1, PPIL1, HSPA5, MRPL57, UGCG, SNAPC2, RPLP1, RPL35, MAGOH, GTF2E1,
GANAB, POLR1F, NCAPG2, PMF1, BYSL, NUCLEOLIN, RBM39, TBCD, EPRS1, KLC2, TICAM2, NUP62, NAPA, POLA2, RPL7A, ENO1, EIF2B1, TSPYL5, PABPC1, INTS7, GTF3C2, CINP, DHFR, SMG1, PFN1,
ADSL, DR1, BOP1, ATP6V1E1, SRSF1, PMM2, MRE11, RPS3A, H2BC13, SETD1A, HMGCS1, FBXO5, MYH9, EXOSC2, DCPS, THOC5, CCT6A, MRTO4, EIF2B2, COG3, KRI1, SLC7A6OS, RPL23A, SNUPN, SEH1L,
DOLPP1, SENP6, MED22, RMP64, SDHAF2, EIF4E, USPL1, PGM3, H2BC4, NKAPD1, AQP7, PNPT1, NSMCE1, TOMM20, IPO13, NOP9, TMED7, ATP6V0E1, H2AC20, SRFBP1, ARHGEF7, RAD51, PTCD3, SPCS2, RPS12,
GINS3, SNRPD3, EIF3M, UBA52, POLR1E, RARS2, USP7, ANAPC15, HJURP, IPO7, SART1, CENPA, PSMC3, MPHOSPH10, MVD, RARS1, TOE1, ZNF492, STIL, FBXW11, LRRC37A3, TRAPPC5, MAEA, FARSA, STX18,
RPL17-C18orf32, RPS5, PLRG1, EWSR1, PRPF4, GGTLC2, MRPL33, POLR2F, H2BC14, XRN2, GTF3A, HGS, EXOSC7, POTEG, EFL1, SLC35A3, ERCC2, SRP68, GTF2E2, POLR3D, MRPL10, DDX20, AHCTF1, ATP6V1H, TIMM13,
RBM19, FAM25G, FMC1-LUC7L2, CACTIN, CDCA5, HSPD1, SLC35C1, UBAP1, GTF2H4, RPTOR, DDX6, NCAPD2, ATF4, LCMT1, HMGN2, TTF2, DSN1, OST4, RTTN, MED9, SEPHS2, CMPK1, GPI, TAF7, STX5,
SNIP1, SMARCE1, UTP18, HSPA14, DDX18, KDM8, GFER, HSPE1-MOB4, EP400, DDX19A, ACTR10, PTPN11, RNMT, ANKRD17, RTF2, H2AX, UPF2, UBE2C, POLR3E, NCAPH, JMJD6, TTK, TBCC, HAUS6, NFYC,
MED4, NSA2, NBAS, EARS2, UTP3, SKIC8, FAM86B1, HAUS4, VPS37A, CCNH, PPRC1, RTRAF, EMC7, PSMG3, SCD, PAXBP1, MCM3AP, NUBP2, CCNK, ZFP36L1, PPIE, JAZF1, PAF1, PES1, TSG101,
KANSL3, TBL3, ACIN1, COASY, MRPL43, GAK, LSG1, INTS2, TLN1, BANP, NUBP1, DNAJC8, CCDC174, KIF22, RHOA, TERF1, RPN2, COPS2, ZSCAN20, MAU2, ELAC2, AP2S1, EIF4G2, MAT2A, PPP1R7,
VPS33A, UBE2D3, EIF1, FNTA, MED24, EIF6, MRPS12, MCM3, RPL6, NRDE2, RBM28, BRAT1, CAPRIN1, XRCC5, MEPCE, VPS28, MYBBP1A, NSMCE3, RIOK2, HAUS3, SETDB1, PFDN1, GBF1, UFM1, ZNHIT3,
GNB1L, TRAIP, PYM1, DDX11, KAT5, SPCS3, KRTAP5-7, PPP2R2A, TOP1, MRPL12, SEM1, DDX1, PSMC6, POLD2, AGAP6, KATNB1, UBA5, HYPK, RPF1, HSD17B12, OLFML3, PABPN1, TCOF1, SMC6, ABCF1,
WWTR1, PSMC1, SKP1, NOL12, RPL37A, INTS12, YEATS4, TELO2, TRIP13, TRAF2, NUP58, MEN1, PSTK, VPS41, PC, WDR83, SLC25A26, UCHL5, TXNL4B, CAP1, LARS1, NFRKB, MED18, HNRNPL, RNF4,
MFN2, ZNF574, C17orf58, PSMB7, OR1J1, ARPC4, DDX24, CTR9, PSMD11, TMEM258, SUPT16H, NMD3, RNPS1, TSEN2, CHCHD1, CCNC, SEPSECS, GALP, RGPD6, SEC63, SKA3, CSTF3, ANAPC5, CEP131, TIMM44,
NDOR1, ZC3H8, U2SURP, TARS2, THOC6, MYBL2, CDC73, TAF2, GET3, STAMBP, POLR3C, TIMM17A, TEDC1, SNAPC4, HARS2, RPS2, TPT1, JUNB, THOC1, ARFRP1, GOLGA8K, PPHLN1, PPP1R11, INTS8, NOPCHAP1,
PSMC4, INTS14, ACTB, LSM4, PPA2, EIF4B, MED28, CHMP7, CFLAR, CSNK1A1, EIF3F, STX4, MRPL49, ZC3H18, RAC1, TIMM9, KRABD5, RRP1, KRTAP5-9, KAT8, EIF3H, OTOP1, RPL30, MRPL53, KIN,
RNASEH2A, TM2D2, BRF1, DYNLL1, MRPS14, H2BC6, CLSPN, BUD13, NUDC, STRN, PWP1, METAP2, PSMD12, RPAP3, METTL3, AP2M1, STRIP1, USP39, LTV1, TAF1B, DHX16, LENG8, NOTCH2NLA, ATL2, MRPL4,
ANAPC1, CEBPZ, BORA, SCYL1, DENR, RPL34, SIN3A, ORC5, CHMP1A, YPEL5, SLC35B1, YTHDF2, PPY, RBAK-RBAKDN, UBE2L3, TAF8, RPL28, PSME1, WTAP, CTU1, LSM5, NPIPA1, PDCD6, ELP2, UGP2,
AHCY, SMN2, CNOT9, TUBA1B, PNN, PTPMT1, SEC61B, ACTR5, PLA2G10, PPIL4, GMDS, ARRB1, IFITM2, DNTTIP2, TTI2, SRCAP, ZNG1B, SPDL1, TP53RK, VARS2, CRIPTO, KDSR, ZRANB2, PGAM1, DCTN2,
TFDP1, AARS2, SOCS3, PRKRIP1, PYGM, PNRC2, VMP1, POC1A, DOLK, ALG1L1P, LARS2, NOL11, DDX5, RGP1, HMGCR, NAA35, ADAT3, NXT1, E4F1, HAMP, SLC35B2, NBPF3, ERBB3, GTF2H2C, ACLY,
PHF12, ILK, UTP6, RTF1, DPM2, SUGP1, VPS54, CCNB1, RAB10, EIF4G1, UROD, ZFP90, PREB, EIF4E2, OR2T3, ALG6, DRAP1, CDC40, NDC1, STUB1, TP63, MED23, SMNDC1, STXBP3, EXOSC1,
TIMM29, H2AC6, RCL1, UBC, DIS3, PSMG2, CWF19L2, DOHH, INS, TRMT5, CTNNBL1, WDR70, TUBGCP5, TUBB8, FLII, WDR4, FBXO11, ZNF559, RPS27, C1D, UTP23, ACACA, 729574, CDAN1, TKT,
RAD51D, PRRC2A, NRDC, SRPRA, H2AC13, EEF2KMT, PSMC2, ANKRD20A2P, RINT1, HMGA1, PPP1R2, RMI1, SDAD1, ZNF236, MORC2, SLC4A5, RNF123, EDC4, PPP1CA, MPHOSPH8, NOL7, KLF7, MED19, DNAJA3, ZBTB17,
SMC5, RRP7A, CYCS, RELA, SPATA31A6, MRPS11, ATMIN, NUP98, CUL2, CDK11A, METAP1, RIOK1, UBE3D, FIP1L1, UNC50, DHX9, NOC2L, NDUFS5, POLR2K, FARS2, MRPS23, UTP25, ALYREF, TADA3, SMARCA5,
TUBB4B, BCAS2, TASOR2, BNIP1, FASN, TIPARP, GCN1, HUS1, WDR73, EIF5A, NUP107, RAD51C, DDX59, MRPS24, MRPL38, BDP1, GTF2H2, ATP5F1D, CCDC86, TRAPPC8, MAX, DAXX, CENPH, NUDCD3, DDX21,
NOP53, BCAR1, RPL36AL, HAUS8, VPS35, STT3A, TM7SF2, MRPS27, CSDE1, PARS2, VPS52, HLA-C, MYO1H, WBP1L, H2AC12, ACO2, VEZT, PPIA, KANSL1, MRPS34, DDX23, SDHD, ZNHIT6, MST1, DNAJB6,
PCNX3, RSRC2, MRPS25, LIAS, ANAPC10, MRGBP, HSCB, EPN3, NAA25, MCMBP, NAA40, ESF1, CWC27, NAT10, UBE2K, GRWD1, PAK2, GOSR2, BAP1, GEMIN4, POLRMT, CPSF6, MARK2, H2AC4, THAP12,
RCOR2, SRRT, NUCB1, CCDC59, TTC1, RUMY2, LCE1C, TUBE1, ORC1, TMSB10, RCC1L, LSM10, EEFSEC, MRPL16, ORC3, ZWINT, TIMM23, SRP19, OR7D4, GAB1, AKIRIN2, CEP43, TNNT2, MRPL55, COG4,
NSMCE2, TFB2M, WDR26, NUMA1, MIS12, SURF6, USP8, RRP15, ING3, DCTN4, SERBP1, CENPT, GJA3, TWNK, MRPL35, TSEN34, CHGA, MRPS35, MRPS7, H2BC3, PPIL2, H3C13, PPAN-P2RY11, MUS81, XRCC3,
RASGRP2, QRSL1, CCNL1, LSM11, DCTN3, PACS1, NUP88, ZNF676, OR4F21, GMPS, ZC3HC1, FAM32A, PSMB1, GALE, POLR1G, USP37, UTP11, YIF1A, DDX19B, CXXC1, GTF3C3, GNPNAT1, GPR61, IFITM3, HNRNPF,
GAR1, BRMS1, MRPS6, ZBTB7A, EDF1, TPRKB, MRPS16, SGF29, MRPL45, MRPL18, LIN9, DICER1, CFDP1, TNFSF10, DPM3, PDCD6IP, NSUN4, TAF1D, RNF40, DAP3, ISCA2, SPDYE1, ASNS, SUPT4H1, SOS1,
PLEKHG3, SNRPA, H2AC14, TMEM82, CBX1, SMG5, PPIH, C19orf53, TNPO1, SLC22A25, AAMP, TAF6L, MED10, XYLT2, PTDSS1, VPS45, MED21, AGAP5, TFAM, UFL1, TSR3, CHTF8, EIF2B5, DBF4, COG8,
PITRM1, OR8D1, PPP4R2, ADRM1, INO80B, RPS21, DCTN1, PPP1CB, H3-3A, GLMN, SRP9, FXN, SFSWAP, ATP6V1C1, TBCE, CENPS, EIPR1, TMED8, LTBP3, OTX1, RBM18, LSM12, TM2D3, EXOSC9, AASDHPPT,
ZFC3H1, MAP3K11, SSB, USE1, NAF1, CENPC, RNF8, CYB5B, ARPC3, SYT15, FDPS, SUMO2, C9orf78, H2AC8, ANAPC13, MIPEP, H2AC18, PXN, EXOSC3, OR1D2, SLC2A1, COG7, TUBGCP6, MRPL15, NELFCD,
FDX2, CLASRP, NELFE, VPS37C, OR4E2, RANBP2, ZMYND19, CFD, HNRNPR, SDC1, MAP4K2, DIMT1, H2AZ1, EXOC5, RAD1, MRPL27, EXOC1, INO80, GOLGA8N, ARID3A, PCYT1A, CAND1, PPME1, GTF3C4, MRPL39,
PHAX, GOLGA6A, WDR1, TAF10, ZNF407, NBEAL1, UBE2H, PSMG1, MEPE, TMEM127, FGF10, PSMD8, FIBP, EEF1B2, CENPE, CTC1, POLG2, SET, TUBGCP3, ELOC, RHEB, GTF3C1, H2BC15, FBLIM1, DLG1,
ASF1B, INTS13, DPH6, RBM4, AMD1, SLC9B1, ORC4, POLG, ZNG1E, MRPS22, DPPA5, SETD2, MLST8, OR2M3, PAGR1, ATP5MF, TRMT61A, DCP2, KLHL11, EGFR, INTS15, BBS1, SLC22A11, PA2G4, CAMLG,
SAP130, DDA1, ZNG1C, WDR46, FRG2, USP10, WDR24, TIPIN, NPAS4, WBP1, TM2D1, TACC3, ELOF1, POGZ, ZFP69B, NDUFAF8, EPOP, MRPL20, TXNDC17, STT3B, LTB4R2, PDE4DIP, KHSRP, NUMBL, ZNF442,
NFYB, MED16, FUBP1, NASP, CDK8, WDR33, PPAT, PAXIP1, TGFB1I1, TMEM184A, GEMIN7, SYT1, HNRNPUL2, ZNF317, RPRD1B, PI4KB, CACNA1A, GTF3C5, MRPS26, YAE1, RPSA, TMEM167A, FADD, ZNF692, STIMATE-MUSTN1,
TNNT1, KCNK4, ZNRD2, GABPB1, SSBP1, SKP2, STON1-GTF2A1L, EXOC3, TUSC3, DDX39B, LCN10, ZCCHC9, TFIP11, TEX10, C1orf216, PPP1R15B, HNRNPD, DHFR2, DNLZ, CARM1, POP1, HEMK2, SDHC, COG2, MRPL28,
MED29, TASOR, UBE2T, RNF168, EIF3J, RSAD1, LRRC37B, ZNF468, EHBP1L1, NUDT4, FAAP100, MRPL14, MRPS5, KRT10, WDR25, RPL7L1, KNL1, TOR2A, ARGLU1, H2BC10, CEP68, PDPK1, H2BC17, NOL8, MRPS9,
B3GNT2, URB2, SDHA, KMT2D, B3GNT5, OR2T4, MED20, REXO2, GJD4, PRDM10, SPTLC1, NCKAP1, DDX27, SUGT1, POU5F1B, LRPPRC, IER3IP1, PRKRA, LRRC15, DPF2, PRKCSH, NGDN, HAPSTR1, SIPA1, FTSJ3,
ADAM11, ELOA3BP, YBX1, YY1, DND1, ALDH18A1, BICDL2, PPM1E, NUP54, RFC4, CCDC88B, TIPRL, ATG2A, ZNF728, NUDT22, REV3L, LARP7, IGSF3, GRHL2, YTHDC1, RBM5, RBM33, DEK, SEPTIN2, BARD1,
NBPF15, OR7A10, RIF1, GET1, TBP, XXYLT1, FAM89B, OR2T5, LRRN4CL, DXO, CYC1, SMG7, OR1E2, DPP3, CST6, NPIPA5, TFAP4

Screen: Cell-essential genes in BICR 22
To identify gene hits at an FDR < 0.05, ORCS estimated FDRs for the CERES Avana dataset using customized gold-standard positive and negative sets of genes. The custom positive set included genes essential in at least 90% of cell lines in both the CERES Avana dataset (PMID:29083409) and the 10 lines included in Bertomeu et al. (PMID:29038160). The custom negative set included genes essential in zero cell lines from one of the two datasets and in <=10% of the other dataset.
Cells: BICR 22 (Cancer Cell Line)
Setup: Timecourse, 21 Days
Phenotype: cell proliferation
